LJP006 BT20 3H-BMS-387032-0.12
Homo sapiens, Enrichr library LINCS L1000 Chem Pert

Set type: genes differentially expressed after treatment with a drug or compound
Resource: https://clue.io/

Up-regulated or higher (23):
ALDH1A2 ANO3 ATP2B4 BPIFA1 COL6A3 CPM EVL GLB1 GRB14 H1-0 HAL HSP90B1 IGFBP2 LTA4H NCF2 NMU P4HA1 SERPINF1 SFTPC TIMP3 TMEM158 TMEM45A TMEM47

Down-regulated or lower (45):
ADIRF AZGP1 BTG2 CCNE2 CD24 CDC25A CDC25B CDCA4 CEBPD CPE CSGALNACT1 CXCL10 CXCL11 CXCL9 DEPTOR DPYSL3 FBXL12 FOSL1 GATA2 GDF15 HPGD JUN KRT15 MTERF3 NFIL3
NRIP1 NTRK2 PFKFB3 PHLDA1 PIK3R1 POLR1C RGS5 S100B SGK1 SMAD3 SOX9 SYNM TFAP2A TFPI TIPARP UCHL1 USP6NL VWF WEE1 ZNF274
